Organism: Homo sapiens
Source: Harmonizome dataset LINCS L1000 CMAP Signatures of Differentially Expressed Genes for Small Molecules
Set type: small molecule perturbation
Association: gene-small molecule associations by differential expression of gene following small molecule perturbation
Measurement: gene expression by L1000 assay

Increased expression (33):
ENPP2, CDKN1B, LITAF, FGFR3, HSPA1A, BTG1, HOXA5, TSC22D3, WASHC4, 1060P11.3, TMT1A, GPM6B, MSLN, TFF3, IL7R, NEBL, NIBAN1, FOLR1, ANPEP, PEBP1, CDH1, MDFIC, ISG20, HMG20B, KRT15,
GARRE1, AZGP1, CCND2, PPIB, SMC1A, CD44, DDIT4, MAP7

Decreased expression (22):
AMIGO2, BGN, CCL2, CCNE2, CHN2, CXCL8, DLX2, DUSP7, EGLN3, ENOPH1, GJA1, HMGCS1, MSMO1, MXRA7, NFATC3, NKX3-1, PRPF4, PTGS2, SPOCK1, STK39, TGFB1, TLR4

Gene list: BRD-A58767537_afatinib_SKBR3_3_h_0.37_um
